# Bicalutamide_NCI-H1573

Organism: Homo sapiens
Source: Harmonizome dataset Tahoe Therapeutics Tahoe 100M Perturbation Atlas
Set type: drug perturbation
Association: gene-drug perturbation associations by differential expression of gene following drug perturbation
Measurement: gene expression by RNA-seq

Bicalutamide perturbation in NCI-H1573 cell line (Tahoe Therapeutics)

Increased expression (100):
FAM13A, ARRDC3, KMT2E, FHIP1A, RNF145, SOD2, FTH1, HIVEP2, NGLY1, P4HB, CES1, RBPJ, HELZ, HYOU1, ANO6, RICTOR, UBA6, CCNL1, MYO1B, ROBO1, EEF1A1, TPD52, HNRNPU, SLMAP, TPM3,
MSN, PDIA6, LRP1B, TMEM165, CAMTA1, KDM6A, SRP54, GBE1, VEGFA, PDE8A, UBR5, ADAM17, PTEN, KDM2A, ZNF292, SETD5, NCKAP1, PPP1R15A, TMF1, RPL3, LIMCH1, JMJD1C, KCMF1, ZBTB25, RUNX1,
PTPRJ, VMP1, PIK3R3, OGA, P4HA1, SLC11A2, CNOT1, ZBTB1, VEGFC, EIF4B, CYLD, DTNA, SEC24A, DCAF6, TFG, DDX6, NUP58, ADAM9, FBXL5, BHLHE40, NPTN, DNAJC3, HOOK2, SMG1, RNF24,
ATG14, TNIP1, MIER1, QKI, ARHGEF12, HIVEP1, INSIG2, NAPB, SUCO, ARID2, YAP1, MXI1, OGT, SLC35F5, EGLN1, CASC3, ZFC3H1, FBRS, ANXA5, MARK3, FNIP1, HILPDA, RAB6A, PHF21A, MYH9

Decreased expression (100):
GAPDH, TMSB10, MT2A, ERO1A, CEACAM6, TPT1, ASPH, CAV1, ACTG1, TXNRD1, EGFR, LDHA, S100A10, CXCL8, LMO7, LAMC2, EGR1, RPL35A, ENO1, MYL12A, LOC112694756, RPS24, SEC61G, RPLP1, FTL,
CEACAM5, THSD4, ANXA2, RPS3, STC1, LAMB3, KRT18, PTPRM, AKR1C1, PGK1, CALM1, OSMR, CD55, PKM, PTMA, KRT7, RPS25, AREG, ITGB1, YWHAB, ANKRD12, TES, IFI6, RPL34, BZW1,
SLC38A1, CCND1, LAMA4, EIF1, RPLP0, STAT1, PHLDB2, RPS8, RPL37A, HLA-B, HSP90AA1, IER3, CST3, KRT8, VCL, ARPC2, H1-0, B2M, RPL11, RPL30, PRRC2C, S100A11, RPL23, ATP1B1, S100A6,
RPL31, RPS27A, ABL2, COXFA4L3, HSPA5, MKNK2, RPL12, DDX5, PITPNC1, MT1X, SEMA4B, MYL12B, RAB27B, SCEL, PRDX1, S100A9, BTG1, RAB7A, HSP90B1, RPS21, RPL19, ZMYND8, VDAC1, RPS23, TPI1
